Set: LJP005 MDAMB231 3H-NVP-AUY922-3.33
Species: Homo sapiens
Database: Enrichr library LINCS L1000 Chem Pert
Set type: genes differentially expressed after treatment with a drug or compound
Resource: https://clue.io/

Up-regulated or higher (48):
- RGS2 (regulator of G protein signaling 2)
- BAG3 (BAG cochaperone 3)
- RGCC (regulator of cell cycle)
- HERPUD1 (homocysteine inducible ER protein with ubiquitin like domain 1)
- CPM (carboxypeptidase M)
- GUSBP11 (GUSB pseudogene 11)
- QPRT (quinolinate phosphoribosyltransferase)
- NBL1 (NBL1, DAN family BMP antagonist)
- GATA3 (GATA binding protein 3)
- HSPA1A (heat shock protein family A (Hsp70) member 1A)
- MAOB (monoamine oxidase B)
- IGKV4-1 (immunoglobulin kappa variable 4-1)
- KRT7 (keratin 7)
- HSPH1 (heat shock protein family H (Hsp110) member 1)
- DNAJB9 (DnaJ heat shock protein family (Hsp40) member B9)
- IGLV2-23 (immunoglobulin lambda variable 2-23)
- AKR1B1 (aldo-keto reductase family 1 member B)
- DNAJB2 (DnaJ heat shock protein family (Hsp40) member B2)
- CDKN1C (cyclin dependent kinase inhibitor 1C)
- IGHD (immunoglobulin heavy constant delta)
- CTSH (cathepsin H)
- PLLP (plasmolipin)
- DDIT4 (DNA damage inducible transcript 4)
- IL17RB (interleukin 17 receptor B)
- HSPB1 (heat shock protein family B (small) member 1)
- HYOU1 (hypoxia up-regulated 1)
- SEL1L3 (SEL1L family member 3)
- EFHD1 (EF-hand domain family member D1)
- CRIP1 (cysteine rich protein 1)
- HSP90B1 (heat shock protein 90 beta family member 1)
- FBN2 (fibrillin 2)
- IGHM (immunoglobulin heavy constant mu)
- BHLHE40 (basic helix-loop-helix family member e40)
- XBP1 (X-box binding protein 1)
- HSPE1 (heat shock protein family E (Hsp10) member 1)
- HSPA6 (heat shock protein family A (Hsp70) member 6)
- DNAJB1 (DnaJ heat shock protein family (Hsp40) member B1)
- PSAT1 (phosphoserine aminotransferase 1)
- IGLV3-19 (immunoglobulin lambda variable 3-19)
- SIRT3 (sirtuin 3)
- NEFH (neurofilament heavy chain)
- SERPINH1 (serpin family H member 1)
- CAPG (capping actin protein, gelsolin like)
- SMCO4 (single-pass membrane protein with coiled-coil domains 4)
- IGKV1-5 (immunoglobulin kappa variable 1-5)
- SERPINF1 (serpin family F member 1)
- HSPA8 (heat shock protein family A (Hsp70) member 8)
- HSPA5 (heat shock protein family A (Hsp70) member 5)

Down-regulated or lower (42):
- AKAP12 (A-kinase anchoring protein 12)
- AREG (amphiregulin)
- BEX1 (brain expressed X-linked 1)
- CD36 (CD36 molecule (CD36 blood group))
- CEACAM6 (CEA cell adhesion molecule 6)
- CPE (carboxypeptidase E)
- CRISP3 (cysteine rich secretory protein 3)
- CSRP2 (cysteine and glycine rich protein 2)
- CXCL12 (C-X-C motif chemokine ligand 12)
- DPYSL3 (dihydropyrimidinase like 3)
- EPS8 (EGFR pathway substrate 8, signaling adaptor)
- F2RL1 (F2R like trypsin receptor 1)
- FABP4 (fatty acid binding protein 4)
- FOSL1 (FOS like 1, AP-1 transcription factor subunit)
- FZD7 (frizzled class receptor 7)
- GALNT3 (polypeptide N-acetylgalactosaminyltransferase 3)
- GLIPR1 (GLI pathogenesis related 1)
- H4C8 (H4 clustered histone 8)
- ID4 (inhibitor of DNA binding 4)
- IER3 (immediate early response 3)
- IRS1 (insulin receptor substrate 1)
- ITGA4 (integrin subunit alpha 4)
- KANK1 (KN motif and ankyrin repeat domains 1)
- MAP7 (microtubule associated protein 7)
- MMP9 (matrix metallopeptidase 9)
- NCAM1 (neural cell adhesion molecule 1)
- NR2F2 (nuclear receptor subfamily 2 group F member 2)
- NRN1 (neuritin 1)
- PDLIM3 (PDZ and LIM domain 3)
- PHLDA1 (pleckstrin homology like domain family A member 1)
- PLCB4 (phospholipase C beta 4)
- PLN (phospholamban)
- PTX3 (pentraxin 3)
- S100A12 (S100 calcium binding protein A12)
- SFRP1 (secreted frizzled related protein 1)
- SLC4A4 (solute carrier family 4 member 4)
- SOX11 (SRY-box transcription factor 11)
- SPRY2 (sprouty RTK signaling antagonist 2)
- SYNGR1 (synaptogyrin 1)
- TCN1 (transcobalamin 1)
- TIPARP (TCDD inducible poly(ADP-ribose) polymerase)
- TMEM47 (transmembrane protein 47)
